CPC013 PC3 6H-BRD-U68942961-10.0
Homo sapiens, Enrichr library LINCS L1000 Chem Pert

Set type: genes differentially expressed after treatment with a drug or compound
Resource: https://clue.io/

Up-regulated or higher (94):
AAK1, ACSF2, ACTG1, ADCYAP1, AGL, AIRIM, AK2, AKIRIN2-AS1, AKR1A1, ALG8, AMDHD2, AP1S1, AP2S1, APMAP, APOE, ARHGEF15, ARID5B, ART1, ATF4, ATP11A, ATP5F1D, ATXN10, ATXN2L, BIRC5, C11orf71,
C1QA, C5, CACNA1D, CACNG4, CACNG5, CAPN10, CARMIL1, CAV2, CCDC59, CCDC6, CCL25, CCR9, CDC14A, CEP76, CLIP1, COL1A1, CPD, DCTD, DKK3, DPT, DUSP22, EDA, EDNRA, EHD1, EMC7,
EPHA3, FOXC2, FZD3, GPR107, GTF2H2B, GZMA, HEMK1, HLA-DRA, HMX1, HNF4G, HSD17B11, HSPA1L, IFNGR1, JPT2, KLHL26, LAP3, MAP2K5, MTMR2, NFATC3, NOS3, NOTCH1, PHKB, PLCE1, PLXDC1, POU5F1P4,
PRCP, PTK2B, PTPRF, PUF60, RAC2, RAD50, RAP1GAP, RFPL2, RPAIN, SIGLEC8, SLC22A1, STUM, SYDE1, SYK, TAF1A, TRAPPC3, UTP25, VAV3, WSB1

Down-regulated or lower (61):
- CREBBP (CREB binding lysine acetyltransferase)
- ETV6 (ETS variant transcription factor 6)
- DDX47 (DEAD-box helicase 47)
- ARHGAP25 (Rho GTPase activating protein 25)
- ADK (adenosine kinase)
- CAPRIN1 (cell cycle associated protein 1)
- HLA-DMA (major histocompatibility complex, class II, DM alpha)
- DNAJC4 (DnaJ heat shock protein family (Hsp40) member C4)
- CD7 (CD7 molecule)
- ACOT7 (acyl-CoA thioesterase 7)
- KIF14 (kinesin family member 14)
- DPP6 (dipeptidyl peptidase like 6)
- HSD17B12 (hydroxysteroid 17-beta dehydrogenase 12)
- EPB41L1 (erythrocyte membrane protein band 4.1 like 1)
- PTGER4 (prostaglandin E receptor 4)
- CASK (calcium/calmodulin dependent serine protein kinase)
- CLASP2 (cytoplasmic linker associated protein 2)
- GFPT1 (glutamine--fructose-6-phosphate transaminase 1)
- LAMP5 (lysosome associated membrane protein 5)
- FH (fumarate hydratase)
- EVA1B (eva-1 homolog B)
- TXNL4B (thioredoxin like 4B)
- C2 (complement C2)
- CTTN (cortactin)
- CALD1 (caldesmon 1)
- COPB2 (coat protein complex I subunit beta 2)
- EED (embryonic ectoderm development)
- GALNT10 (polypeptide N-acetylgalactosaminyltransferase 10)
- CAPNS1 (calpain small subunit 1)
- COBLL1 (cordon-bleu WH2 repeat protein like 1)
- ADCK2 (aarF domain containing kinase 2)
- FUT9 (fucosyltransferase 9)
- CRYZL1 (crystallin zeta like 1)
- ABCC6 (ATP binding cassette subfamily C member 6)
- DUSP4 (dual specificity phosphatase 4)
- GRID2 (glutamate ionotropic receptor delta type subunit 2)
- ARF1 (ARF GTPase 1)
- ATN1 (atrophin 1)
- C19orf53 (chromosome 19 open reading frame 53)
- MPP3 (MAGUK p55 scaffold protein 3)
- OXCT1 (3-oxoacid CoA-transferase 1)
- FEV (FEV transcription factor, ETS family member)
- CYP1A1 (cytochrome P450 family 1 subfamily A member 1)
- MAPKAPK2 (MAPK activated protein kinase 2)
- LINC01565 (long independently transcribed non-coding RNA 1565)
- AGXT (alanine--glyoxylate aminotransferase)
- FAM234B (family with sequence similarity 234 member B)
- FBXO5 (F-box protein 5)
- DHRS2 (dehydrogenase/reductase 2)
- FKBP4 (FKBP prolyl isomerase 4)
- DPF2 (double PHD fingers 2)
- JMJD7 (jumonji domain containing 7)
- NUP133 (nucleoporin 133)
- RRN3 (RNA polymerase I transcription factor RRN3)
- HUNK (hormonally up-regulated Neu-associated kinase)
- IPO13 (importin 13)
- DEPDC5 (DEP domain containing 5, GATOR1 subcomplex subunit)
- HTR3A (5-hydroxytryptamine receptor 3A)
- CHD7 (chromodomain helicase DNA binding protein 7)
- ACSBG1 (acyl-CoA synthetase bubblegum family member 1)
- ALAD (aminolevulinate dehydratase)
